Gene list: BRD-A45498368_WYE-125132_PC3_24_h_1.11_um
Species: Homo sapiens
Database: Harmonizome dataset LINCS L1000 CMAP Signatures of Differentially Expressed Genes for Small Molecules
Set type: small molecule perturbation
Association: gene-small molecule associations by differential expression of gene following small molecule perturbation
Measurement: gene expression by L1000 assay

Increased expression (151):
MVP KRT19 MET PDLIM5 MYL9 FABP4 PRSS23 CCN1 GOLGA8A NOP53 PTX3 FHL1 PTGS2 LETMD1 CHMP4A SERPINE1 PPFIBP2 LGALS3 IGFBP6 TFPI LEPROT TGFBR2 CYBRD1 EHD2 RND3
H2AC6 H1-2 SQSTM1 KLF6 LEPR PROM1 ITIH5 1060P11.3 MLPH AMOTL2 TFPI2 HEXA GPNMB AGR2 SLC16A6 EFEMP1 SLC25A6 PLK2 MGLL UGCG PRG2 XIST ATP5MC2 CBLB CIRBP
IGFBP7 DUSP4 PBXIP1 FAXDC2 ATP9A VEGFC TXNIP IER5 LAMC1 CCN2 MAFF SNHG32 VAT1 KRT7 CEACAM6 ALDH1A1 DHRS3 PDGFC HSPG2 KLHL24 TIMP3 GOLGA8B PLIN2 HBP1 RRAGC
CD24 TRAPPC6A RAB3GAP2 ST6GALNAC2 LXN HSD17B11 TSPAN31 H2BC5 POLD4 CRIM1 OSBPL1A NET1 OGA EFEMP2 SFRP4 EFNA1 S100P HLA-E SCGB1D2 N4BP2L2 ZNF586 TCTN1 PTCH1 ABCC3 VWF
TSPAN4 IARS2 LAMB2 PXDC1 CTSA FXR1 TSPAN1 LAMA3 GPX3 IGBP1 LGALS4 NPEPL1 LDOC1 PDK4 PAPSS2 MYOF MAOA EIF4B IFI27 EPCAM PLAAT3 TM4SF1 AHNAK2 EEF1A2 VNN1
TPP1 P4HTM H2AC25 DHX40 DEPTOR CCNG2 NT5E METRN EPAS1 GOLGB1 ERBB2 ZSCAN18 ADGRG6 CRIP1 EIF3F MXRA7 EGFR GOLGA8H CTSD TFF1 FN1 MFAP5 ERGIC3 IRS2 ENPP2
RBKS

Decreased expression (87):
- CDC7 (cell division cycle 7)
- RFC3 (replication factor C subunit 3)
- HAT1 (histone acetyltransferase 1)
- HSPA14 (heat shock protein family A (Hsp70) member 14)
- MCM3 (minichromosome maintenance complex component 3)
- TUBG1 (tubulin gamma 1)
- SFN (stratifin)
- CYCS (cytochrome c, somatic)
- INSIG1 (insulin induced gene 1)
- EIF5A (eukaryotic translation initiation factor 5A)
- LMNB1 (lamin B1)
- BNIP3 (BCL2 interacting protein 3)
- NAT1 (N-acetyltransferase 1)
- DTL (denticleless E3 ubiquitin protein ligase adapter)
- SNRPA1 (small nuclear ribonucleoprotein polypeptide A')
- MCM6 (minichromosome maintenance complex component 6)
- GGCT (gamma-glutamylcyclotransferase)
- SESN1 (sestrin 1)
- VRK1 (VRK serine/threonine kinase 1)
- NREP (neuronal regeneration related protein)
- CCNE2 (cyclin E2)
- SCARB1 (scavenger receptor class B member 1)
- TYMS (thymidylate synthetase)
- RRS1 (regulator of ribosome synthesis 1)
- SUB1 (SUB1 regulator of transcription)
- S100A2 (S100 calcium binding protein A2)
- SNRPD1 (small nuclear ribonucleoprotein D1 polypeptide)
- GCH1 (GTP cyclohydrolase 1)
- MYBL2 (MYB proto-oncogene like 2)
- PBK (PDZ binding kinase)
- CSTA (cystatin A)
- TMPO (thymopoietin)
- PMAIP1 (phorbol-12-myristate-13-acetate-induced protein 1)
- DDIT4 (DNA damage inducible transcript 4)
- DHCR24 (24-dehydrocholesterol reductase)
- PCNA (proliferating cell nuclear antigen)
- ACAT2 (acetyl-CoA acetyltransferase 2)
- GINS3 (GINS complex subunit 3)
- TFAP2B (transcription factor AP-2 beta)
- TMEM97 (transmembrane protein 97)
- CDC25A (cell division cycle 25A)
- PGK1 (phosphoglycerate kinase 1)
- SKP2 (S-phase kinase associated protein 2)
- CDC6 (cell division cycle 6)
- VSNL1 (visinin like 1)
- TF (transferrin)
- SH2B3 (SH2B adaptor protein 3)
- ELOVL6 (ELOVL fatty acid elongase 6)
- CDK2AP1 (cyclin dependent kinase 2 associated protein 1)
- ARG2 (arginase 2)
- PSPH (phosphoserine phosphatase)
- POLE2 (DNA polymerase epsilon 2, accessory subunit)
- DBI (diazepam binding inhibitor, acyl-CoA binding protein)
- COTL1 (coactosin like F-actin binding protein 1)
- MCM5 (minichromosome maintenance complex component 5)
- ATAD2 (ATPase family AAA domain containing 2)
- GINS1 (GINS complex subunit 1)
- PRPS2 (phosphoribosyl pyrophosphate synthetase 2)
- FEN1 (flap structure-specific endonuclease 1)
- SMCO4 (single-pass membrane protein with coiled-coil domains 4)
- SCD (stearoyl-CoA desaturase)
- FADS1 (fatty acid desaturase 1)
- TIGAR (TP53 induced glycolysis regulatory phosphatase)
- IGHM (immunoglobulin heavy constant mu)
- DBF4 (DBF4-CDC7 kinase regulatory subunit)
- GBP1 (guanylate binding protein 1)
- CCL20 (C-C motif chemokine ligand 20)
- TFDP1 (transcription factor Dp-1)
- SSX2IP (SSX family member 2 interacting protein)
- MCM10 (minichromosome maintenance 10 replication initiation factor)
- PPP1R3C (protein phosphatase 1 regulatory subunit 3C)
- BCAT1 (branched chain amino acid transaminase 1)
- TRIP13 (thyroid hormone receptor interactor 13)
- LRP8 (LDL receptor related protein 8)
- TK1 (thymidine kinase 1)
- MCM4 (minichromosome maintenance complex component 4)
- RMI1 (RecQ mediated genome instability 1)
- IL1RN (interleukin 1 receptor antagonist)
- NCAPD3 (non-SMC condensin II complex subunit D3)
- MARS1 (methionyl-tRNA synthetase 1)
- AKAP7 (A-kinase anchoring protein 7)
- SRSF7 (serine and arginine rich splicing factor 7)
- TSEN2 (tRNA splicing endonuclease subunit 2)
- ICMT (isoprenylcysteine carboxyl methyltransferase)
- GINS2 (GINS complex subunit 2)
- CYB5A (cytochrome b5 type A)
- CENPU (centromere protein U)
